Gene list: BMI1
Species: Homo sapiens
Database: Harmonizome dataset CM4AI KOLF21J CRISPRi Gene Perturbation Atlas
Description: BMI1 proto-oncogene, polycomb ring finger.  (NCBI Entrez Gene Database, 648)
Set type: gene perturbation
Association: gene-gene perturbation associations by differential expression of gene A following perturbation of gene B
Measurement: gene expression by RNA-seq

Increased expression (226):
SERPINA10, SKOR1, ZNF560, DAPP1, MUC5B, PAX6, HSD3B2, LILRB3, ASB12, ADH1A, GPR26, SPDYE4, TBX15, BSND, CD19, CELF6, CD1C, SPINK7, PGAM4, TNNI2, TMEM151A, NCF1, TM4SF20, MYCT1, HCRTR2,
REN, LVRN, SLC22A7, ZNF804B, ERAP2, PRSS22, SOST, TWIST1, SPDEF, ALDH1A2, ABRA, TMC2, MYO1G, TDRD9, SLC28A3, FABP12, OCSTAMP, NUDT18, WNT8B, RHO, HLA-DRB5, AVP, PTGS2, ANKRD30A, SCG2,
CSP2, WNT16, ARMCX5-GPRASP2, ABCA8, CSAG2, DLK2, GDF9, HAL, TARM1, CATSPERH, PGA5, SPRR2D, MCHR1, SMIM45, C20orf204, DEFB131B, SPATA46, DEPP1, TMEM275, NECTIN4, EIF2S3B, SELE, ALDOB, PGA3, PLD4,
PRR18, FPR1, FAM153A, P2RY6, TPBGL, GJA3, BTN3A3, PLEK, SLC6A4, SLC5A1, FAM180A, ERAS, CAPN14, CFAP45, PGC, TLR6, CYP3A4, CD79A, MAG, FAM43B, CCDC17, ARL5C, PTPRQ, SCGN, SLCO2B1,
TDRD10, GPR65, GML, TAS2R50, DUOX2, NANOGNB, CLRN1, OTC, CTSS, NOBOX, OR56A3, SOWAHA, CTXN2, GNA15, CLEC1B, LRRC46, FNDC1, PKDREJ, CDH10, HK3, CYSLTR1, LENEP, FSHR, FBXO40, KLK12,
MS4A2, CDH17, KCNN4, LYZ, LMOD3, TMEM31, BAHCC1, FAM209A, SMR3B, MAB21L3, APOC2, MOBP, NRGN, CHRM4, RERGL, PRSS55, C22orf31, TSKS, THEM5, NNMT, CCNO, A1CF, LY6G6C, SLC38A11, ANGPTL6,
CDC14C, ZNF648, CFH, NR2E1, DES, TTC24, KCNA7, IL27, CNGB1, PSORS1C1, SERPINB5, FITM2, HPD, INTS8, PLCL2, EIF5A2, CHRDL1, LRRC63, SAFB2, SH3RF3, GLIPR1L1, GPATCH2L, PFKL, OLFML3, PHF20,
ZFP90, ABR, CCT3, TRABD, LRRC19, FADS6, MGAT5B, BLOC1S1, MPG, CORO6, TMEM255A, TEX29, SYNM, FAM222A, PARM1, DENND3, CDYL2, NUMBL, KLHL34, JMJD7, FCN3, FOXA2, LRRC45, ZNF700, SRRM3,
LHX1, ZCCHC14, RANBP17, ZNRF1, TRPC4AP, ATXN1, MPZ, EMG1, GOLPH3, GABRA3, ARID1B, ASL, RIBC2, MTM1, GNGT1, ALAD, DGKB, SSTR2, ATRNL1, ASPM, FRMD5, PPFIA4, TRA2A, ALDOC, CYP7B1,
SPDYE5

Decreased expression (112):
LURAP1L, STARD6, NANOS3, ANXA1, CHP2, ACOT1, MFNG, OSTN, GALNT15, ALOX15B, CNBD1, PGLYRP2, KLRF1, HSPB6, UNC13C, COL19A1, MRPL53, TMEM100, CD48, CPNE8-AS1, SLC39A5, MYH13, BMI1, KCNIP3, PHOSPHO1,
NACA2, GFI1B, CAPN9, SLC47A2, TAFA1, ERICH6B, TTC16, TSPAN19, CCNA1, CXCR2, DRD2, NHLH2, SYPL2, NACAD, BLTP1, H2BC15, CBR3, NR1H3, KCTD9, HMGN3, CFAP91, USP37, TEX30, RANGRF, PEX10,
SLC27A5, HMBOX1, KCNE3, SULT1A1, STOML2, RPS6KA1, AMIGO1, DAXX, PGLYRP1, CFAP52, PRICKLE1, IL27RA, ZHX3, CEBPZ, RAMACL, EXTL3, JTB, SRD5A3, CYB5R2, PDE11A, KCNJ13, TRIM34, B3GAT2, VAPA, PAQR9,
FERMT3, RPL29, COX7C, ARB2A, SYAP1, LLGL2, PDK1, SLC4A10, INHBE, PPFIA3, ARL6IP1, PRDX3, PMP22, SLC25A20, EBAG9, NRXN2, KIF13A, TMEM43, NFIL3, TFRC, AVEN, DHFR, STAG3, C20orf203, HBQ1,
ARMH3, RAP1GAP, SIAE, URB2, CRIP3, C3orf70, C19orf33, ARHGEF19, GPR158, NCF2, LYG1, REPIN1
